Gene set: GSE201401_2_v_0_fgfr1_mouse
Species: Mus musculus (genes given as human orthologs)
Database: Harmonizome dataset RummaGEO Gene Perturbation Signatures
Description: 2022 n2a sirna ctrl totalrna cell line neuro 2a cells neuronal wt control sirnas vs 2022 n2a sirna sifgfr1 totalrna cell line neuro 2a cells neuronal fgfr1 knockdown sirnas (RummaGEO, )
Study: GSE201401
Link: https://rummageo.com/term-search?q=GSE201401
Set type: gene perturbation
Association: gene-gene perturbation associations by differential expression of genes across RNA-seq samples from NCBI GEO
Measurement: gene expression by RNA-seq

Increased expression (796):
ABCA1, ABCA5, ABCC1, ABCC5, ABCG8, ABLIM3, ACBD3, ACHE, ACSL4, ADAMTS4, ADCY4, ADGRE5, ADGRG1, ADORA2A, ADSS1, AEBP1, AFAP1L1, AGA, AGPAT4, AGRN, AHNAK, AHNAK2, AIMP1, AKAP12, AKAP6,
AKAP7, ALDH1L2, ALDH2, ALDOA, ALDOC, AMN1, AMOTL1, ANK3, ANKRD13D, ANTXR2, ANXA2, ANXA4, ANXA5, ANXA6, ANXA7, APLP1, AQP3, ARAP3, ARFGAP3, ARHGAP18, ARHGAP30, ARHGDIB, ARID5B, ARMCX1, ARSG,
ASAH1, ASAH2, ASS1, ASTN2, ATOSA, ATOSB, ATP1A1, ATP2B4, ATP6V1D, ATP6V1G1, AVL9, B2M, B3GNT3, BACE2, BASP1, BCL2L1, BCO1, BDKRB2, BHLHE41, BKGD, BLVRB, BLZF1, BMAL1, BMF, BNIP3,
BPHL, BSDC1, BSG, BST2, C17orf58, C1orf54, CA6, CA8, CALCOCO1, CALD1, CALML4, CALU, CAMK1, CAMK2B, CAMK2N1, CAPG, CAPN1, CAPN2, CAPN5, CAPNS1, CARHSP1, CASP6, CAST, CASTOR1, CATSPERG,
CAVIN1, CAVIN2, CCDC136, CCDC18, CCDC181, CCDC184, CCN1, CCN4, CCNG2, CCNI, CCPG1, CD274, CD40, CD47, CD63, CD74, CD81, CD82, CDC42EP1, CDH17, CDKN1A, CDSN, CELA1, CERS4, CFAP36,
CHCHD10, CHD2, CHMP2A, CHMP3, CHST15, CIRSR, CISH, CLCF1, CLDN23, CLDN34, CLIC1, CLU, CNP, COA4, COBLL1, COL14A1, COL16A1, COL18A1, COL22A1, COL24A1, COL4A1, COL4A2, COL6A1, COL6A5, COX6A2,
CPEB4, CREB3L2, CREBRF, CRELD1, CRYZ, CSTB, CTHRC1, CTNND1, CTSA, CTSB, CTSD, CTSL, CTSZ, CTTN, CWF19L2, CXXC4, CYB5R1, CYB5R3, CYP26B1, CYP4B1, DAAM2, DCAF6, DDIT3, DEF6, DENND2D,
DEPTOR, DES, DGKI, DISP2, DIXDC1, DKK1, DKK3, DLG4, DMTN, DNAJB4, DNAJC6, DNASE2B, DOCK10, DOCK2, DOCK4, DPPA4, DST, DUSP4, DUSP6, DYNC1I2, DYNLT3, DYSF, ECH1, ECM1, EDN3,
EEF1A1, EEF1B2, EEF1G, EEF2, EGFL7, EIF3H, EIF4B, ELAPOR1, ELK3, EMID1, EML2, EMP1, ENC1, ENKUR, ENO2, ENPP1, ENPP3, ENPP5, ENTPD3, EPHX1, ERBB3, ERO1A, ESD, EXOC3L4, F2R,
F2RL2, FABP3, FAH, FAM114A1, FAM131A, FAM161A, FAM234A, FAM50B, FAU, FBLIM1, FBLN1, FBLN2, FBXO2, FBXO25, FCGRT, FDFT1, FDPS, FETUB, FEZ2, FFAR4, FGF1, FGGY, FHAD1, FHDC1, FILIP1,
FKBP14, FLNC, FLOT1, FN1, FNDC3A, FNIP1, FOXO4, FSTL1, FTH1, FTL, FUCA1, FUCA2, FURIN, FXR1, G6PD, GAA, GABARAP, GABARAPL1, GADD45A, GALM, GALNS, GALNT12, GALNT15, GAPDH, GAS2L3,
GAS6, GASK1B, GBA1, GCNT2, GHITM, GIPC2, GIPR, GLB1, GLT8D2, GM2A, GNAI2, GNAS, GNGT2, GOLGB1, GPM6B, GPRC5A, GPRC5B, GRAMD1A, GRAMD4, GRINA, GRM1, GRN, GSAP, GSN, GTPBP2,
GUCA1A, GUCY1A1, HACD4, HBP1, HDAC11, HDAC6, HDAC9, HDIP1, HEXA, HEXB, HHIPL1, HK1, HLX, HMGA1, HMGCS1, HMOX1, HPSE, HR, HSD17B11, HSD3B7, HSDL2, HSP90AB1, HSPA4L, HSPA8, HSPB8,
IER3, IFI27L2, IGF2R, IGFBP6, IL33, INPP4A, INSIG2, INSL6, IQCB1, IQGAP1, IQSEC2, IRS2, ISG15, ISG20, ITGA2, ITGA3, ITGA5, ITGA6, ITGA7, ITGAV, ITGB1, ITGB3, ITGB4, ITM2B, ITM2C,
JAK2, JUN, JUP, KCNAB2, KDM5B, KIDINS220, KIF21B, KIF3A, KLC4, KLF3, KLF6, KLHDC1, KLHL24, L1CAM, LAMA4, LAMC2, LAMP2, LARS2, LDLRAP1, LGALS1, LGALS3BP, LGALS7, LGALS8, LGALS9, LGI1,
LGMN, LIMA1, LITAF, LIX1L, LMNA, LONP1, LPIN1, LRP1, LSP1, LSS, LTK, LURAP1L, LYN, LYST, MAFF, MAGED2, MAMDC2, MAN1C1, MANBA, MAP1A, MAP2, MAP3K1, MAP3K5, MAP4, MAP7D2,
MAPK3, MAPK9, MAPT, MARCHF4, MASP1, MBNL2, MCAM, MCUB, ME1, MEAK7, MEGF10, MFAP3L, MFGE8, MGARP, MICAL2, MICU2, MILR1, MIPOL1, MMP11, MORF4L1, MORF4L2, MR1, MRC2, MROH1, MSN,
MST1R, MTUS1, MVP, MXD4, MXRA8, MYADM, MYCBP2, MYCT1, MYH7B, MYH9, MYO18A, MYO1B, MYO7A, MYOF, N4BP2L1, NAGA, NARF, NAV1, NBR1, NCOA3, NDRG2, NDRG4, NENF, NES, NEXN,
NFE2L2, NHSL3, NIBAN1, NIBAN2, NID1, NIPAL3, NMRK1, NOS1, NPAS1, NPC2, NPM1, NPNT, NQO1, NR1D1, NUCB1, NUDT14, NUDT18, NYAP1, OAZ2, ODR4, OGA, OLFM1, OSBPL9, P2RX7, P4HA1,
PABPC1, PACSIN1, PACSIN3, PADI3, PAIP2, PALM, PAQR3, PARP3, PARP6, PCDH12, PCP4, PCYT1B, PDCD4, PDGFRB, PDIA6, PDLIM2, PDLIM5, PDZD2, PEA15, PECAM1, PER3, PFDN5, PFKM, PGF, PGK1,
PGM1, PHACTR2, PHLDA1, PICALM, PIGC, PIK3CD, PIK3IP1, PKP2, PLA2G2E, PLAT, PLAUR, PLD3, PLEC, PLEKHG6, PLEKHO2, PLIN2, PLIN3, PLOD1, PLOD3, PLTP, PMP22, PMVK, PNPLA8, POLD4, POLK,
POLR3GL, POR, POU6F1, PPARG, PPFIBP1, PPM1J, PPP1R3B, PPP1R3C, PRDM8, PRKAR1A, PRKAR1B, PRKCD, PRKG1, PRKG2, PRNP, PROCR, PROKR1, PRPH, PRR13, PRR9, PRUNE2, PSAP, PSMB1, PTGR1, PTGS1,
PTN, PTPRN, PTPRT, PTPRU, PTRH1, PYGL, QARS1, QSOX1, RAB11FIP5, RAB3C, RABAC1, RABGAP1L, RARG, RASA4, RASGEF1A, RBMS1, RBMS2, RBP4, RBPJ, RCN1, RCN2, RCN3, REEP2, RELL1, RENBP,
REPS2, RESP18, REST, RET, RHOC, RHOV, RIGI, RIMBP2, RNF13, RNH1, RORC, RPL12, RPL13A, RPL17, RPL18A, RPL22, RPL23, RPL24, RPL27A, RPL28, RPL31, RPL36A, RPL38, RPL4, RPL7A,
RPLP0, RPS11, RPS15, RPS16, RPS23, RPS24, RPS25, RPS27A, RPS4X, RPS6, RPSA, RRAS, RRBP1, RSAD2, RSPH1, RTN4, RUNDC3A, S100A1, S100A10, S100A11, S100A4, S100A6, SARAF, SARS1, SASH1,
SCAPER, SCCPDH, SCG2, SCG3, SCG5, SCN1B, SCN3A, SCN9A, SDC3, SDF4, SEC23A, SEC24D, SEC62, SELENOK, SELENOW, SEMA4G, SEMA6B, SEPTIN5, SEPTIN6, SEPTIN8, SERAC1, SERINC1, SERINC3, SERPINE1, SERPINF1,
SFXN3, SGCB, SGMS2, SGTB, SH2D6, SH3BGRL3, SHISA5, SIL1, SIPA1L1, SLC18A1, SLC25A1, SLC25A30, SLC26A1, SLC27A1, SLC41A2, SLC44A2, SLC48A1, SLC5A3, SLCO2B1, SMARCA2, SMIM3, SNCG, SOAT1, SOD1, SORBS3,
SOX4, SOX9, SPAG9, SPARC, SPATA6, SPIDR, SPINT1, SPRED3, SPRY1, SPTBN1, SPTBN4, SQSTM1, SRGAP3, SRPK2, ST13, STAC2, STARD4, STARD9, STAT2, STAT3, STBD1, STK32C, STMN2, STMN4, STMP1,
STOM, SYNC, SYNE1, SYNE3, SYNGR1, SYNJ2, SYNM, SYNPO2, SYT11, SYT4, SYT5, SYT9, TAF1D, TAGLN2, TANC1, TBC1D9B, TCF20, TCN2, TCP1, TCP11L2, TDRD7, TEC, TENM2, TENT5A, TET2,
TEX264, TGFB1, TGFBI, TGM2, THSD7A, TINAGL1, TLE6, TLN1, TLR4, TMEFF2, TMEM106A, TMEM106C, TMEM176A, TMEM176B, TMEM50A, TMEM54, TMEM63A, TMEM63C, TMEM71, TMOD1, TMSB4X, TNFAIP2, TNFRSF12A, TNFRSF9, TNNT2,
TNR, TNS1, TNS2, TP53INP1, TPM1, TPM2, TPPP3, TRIM16, TRIM54, TRIP10, TRPT1, TSPAN17, TTC12, TUBA8, TUBB2A, TVP23B, UAP1L1, UBE2H, UBE2L6, UBTD1, UCP2, UFSP2, UPP1, USP53, VAMP8,
VAT1L, VAV3, VCAN, VCL, VDR, VEGFA, VGF, VIM, VPS37A, WIPI1, WWTR1, XPNPEP1, YPEL2, YPEL5, YWHAG, ZBTB38, ZBTB7B, ZC3H6, ZCCHC4, ZNF292, ZSWIM4

Decreased expression (492):
ABCB10 ABLIM1 ADCYAP1R1 AEN AMMECR1 AMPD2 ANKRD13C ANKRD52 APEX1 ARID1A ARL2BP ASF1B ATAD2 ATM ATP2A2 ATP5MC1 AUNIP B3GALT6 BAZ1B BEND3 BIRC5 BMI1 BOP1 BORA BRCA1
BRCA2 BRIP1 BRPF1 BTAF1 BYSL BZW1 C1QBP C21orf91 C9orf40 CAD CARM1 CBX5 CCNA2 CCNB1 CDC45 CDC6 CDT1 CELF1 CENPN CEP152 CHAC1 CHAMP1 CHCHD4 CHEK1 CHGB
CHRNA3 CIP2A CLUH CNST COG8 CPLX1 CPM CRYGA CSE1L CSTF2 CTCF CTNNB1 CYTH3 DCAKD DCLRE1B DCTD DCTPP1 DDI2 DDX27 DDX39A DDX39B DGCR8 DHCR24 DHFR DHX29
DHX33 DHX37 DHX9 DIDO1 DIS3 DKC1 DNA2 DNAJC27 DNAJC9 DNMT1 DOT1L DPY19L3 DRD5 DROSHA DSCAML1 DTL DTX4 DUT E2F2 E2F3 E2F7 E2F8 EBF4 ECT2 EFR3B
EIF1AD EIF3B EIF4A3 EIF4EBP2 EIF4G1 EIF4G2 EIF5A EMC1 EMC8 EML4 EPB41L1 EPYC ERCC6L ERI1 ESPL1 EXO1 EXOC8 EXOSC8 EZH2 FAM135B FANCA FANCD2 FANCM FASN FASTKD3
FASTKD4 FBXO5 FEM1A FEN1 FIGN FOXM1 FOXP1 FTSJ3 G3BP1 GABPB2 GART GATA3 GCN1 GEMIN5 GEMIN6 GLCCI1 GLE1 GNA11 GPAA1 GPS1 GRHL3 GRIN3B GRWD1 GSE1 GSPT1
GTF2I GTF3C2 H1-0 H1-1 H1-5 H2AC25 H2AX H2AZ1 H3-3B H3C1 H3C13 HCFC1 HEATR1 HEATR3 HELLS HGH1 HIPK2 HIRA HMBS HMGB2 HMGB3 HMGN1 HMGN2 HNRNPAB HNRNPU
HROB HSPA14 HUWE1 IMP4 INA ING5 INSM1 INTS1 INTS3 INTS7 IPO11 IPO9 ISL1 ITPR1 ITSN1 IVNS1ABP JPT2 KANSL2 KAT2A KIF11 KIF15 KIF18B KMT2D KNL1 KNTC1
KPNA2 L3MBTL2 LANCL2 LARP1 LIG1 LIN28B LIX1 LMAN2 LMNB1 LMNB2 LPGAT1 LRPPRC LRR1 LRRN3 LRRN4 LSM2 MAD1L1 MAD2L1 MAN2A1 MAPK14 MARCHF11 MAT2A MCM10 MCM2 MCM3
MCM4 MCM5 MCM6 MCM7 MCMBP MDN1 MED14 MED16 METTL1 MIGA2 MLEC MLLT1 MMGT1 MORC2 MPHOSPH9 MRPL12 MRPL18 MRPL20 MRPS7 MSANTD7 MTBP MTHFD1 MTHFD2 MYBBP1A MYBL2
NAA10 NAA40 NAA50 NAT10 NCAPD2 NCAPG2 NCBP2 NDC1 NFKB1 NOC2L NOL9 NOLC1 NOP2 NOP56 NOP58 NPHP4 NPM3 NR2F2 NRP1 NSD2 NT5C2 NT5DC2 NTN3 NTRK3 NUCKS1
NUDT19 NUP133 NUP153 NUP155 NUP205 NUP210 NUP85 ORC2 ORC6 OTUD4 PA2G4 PATZ1 PAXIP1 PBK PCLAF PCNA PDCD11 PDS5A PDS5B PDSS1 PFAS PHB2 PHF5A PIP5K1C PKD2
PKMYT1 PLAGL2 PLCH1 PLXNA4 PLXNB1 PMEPA1 POC5 POLA1 POLD2 POLE POLE2 POLQ POLR1B POLR2A PPAT PPFIA1 PPIL1 PPM1G PPP1R14B PPP1R8 PPP4R1 PPRC1 PRIM1 PRKAR2A PRMT1
PRPF19 PRPF8 PSMC5 PSME3 PSPC1 PTBP1 PTPN11 PURB PWP2 RAD51 RAD51AP1 RAD54L RADIL RAE1 RAF1 RAP2B RAPGEF6 RBM10 RBM19 RBM3 RCC1 RECQL RFC1 RFC2 RFWD3
RIMS4 RNF187 RNF4 RPA2 RPP25 RRAGD RRM1 RRM2 RRP12 RRP1B RRS1 RTEL1 RTL6 SALL3 SAPCD2 SART3 SCRIB SERTAD4 SESN2 SF3A2 SF3A3 SF3B3 SF3B4 SF3B6 SFPQ
SHCBP1 SHMT1 SIVA1 SIX2 SKIDA1 SKP2 SLC10A4 SLC16A8 SLC25A10 SLC25A15 SLC25A5 SLC35E1 SLC38A1 SLC4A3 SLC7A1 SLC7A14 SLIT2 SMARCAD1 SMARCD1 SMG5 SMPD3 SNRPB SNRPG SNU13 SNX5
SPPL2B SRM SRSF1 SRSF10 SRSF2 SRSF3 SRSF6 SRSF7 SSRP1 STOX2 SV2C SYT6 SZT2 TAMM41 TANC2 TARBP1 TCF19 TCOF1 TEDC2 TENM3 TENT4A TEX13B TFDP1 THADA THAP12
THOC3 TICRR TIMCC TIMELESS TK1 TLE4 TMOD2 TMPO TMPRSS9 TMTC1 TOE1 TOMM40 TONSL TOP3A TOPBP1 TRA2B TRAF3 TRAIP TRIM28 TRIP13 TRMT6 TRMT61A TSR1 TTC13 TTC28
TUB TUBA1B TUBGCP6 TYMS U2AF2 UBE3C UBLCP1 UBQLN4 UBTF UBXN8 UHRF1 UNC5C UNG UPF1 USP1 USP10 USP36 USP48 USP51 USP7 UTP20 UTP4 VARS1 WDHD1 WDR46
WDR77 WDR90 WEE1 XPO5 XPO6 XXYLT1 YTHDF1 ZC3H7B ZCCHC12 ZDBF2 ZFTA ZGPAT ZGRF1 ZMAT3 ZMYND19 ZNF423 ZW10
